Organism: Homo sapiens
Source: Enrichr library L1000 Kinase and GPCR Perturbations
Set type: genes differentially expressed after knockdown, knockout, mutation or overexpression of the named gene
Resource: https://clue.io/

Up-regulated or higher (300):
A4GNT, ADAMTSL3, ADCY9, ADRA1A, ADRA1B, ADRA1D, AGBL3, AGTR2, AHCTF1, AMELX, ANKRD36BP2, ARHGEF15, ATP2B3, ATP4A, ATP4B, B9D2, BAIAP3, BCL2L11, BMP3, BTC, BUB1, C2CD3, CACNA1G, CALCR, CAMK2B,
CCDC30, CCDC33, CCDC40, CCT8L2, CDK20, CDY1, CENPC, CEP135, CEP97, CFAP43, CFAP45, CFAP74, CHAF1A, CIB2, CLN6, CLPX, CLSPN, CMKLR2, COL19A1, COL4A3, COQ8B, CRYGB, CXCL2, DCLRE1B, DELEC1,
DOK3, DRC11, DRC3, DRD3, EDA, EDN3, ELK4, ELP6, EPB41, EPO, EPOR, ERAP2, ERMAP, ERP44, ESR1, ETV2, FAM224A, FAM76A, FCGR1A, FGF22, FLCN, FOXD3, FRMD4A, FSCN2, GABRA6,
GALR2, GCM2, GDF15, GEMIN7, GHR, GIPR, GJA4, GJA5, GLP2R, GLRA1, GPR135, GPR3, GPR31, GPR4, GPR50, GPX5, GRID2, GSDMD, GTSE1, GUCY2F, GYPE, H1-5, H2BC14, H2BC3, H3-4,
H3C1, H3C11, H3C7, H4C4, H4C6, H4C7, HACL2, HCN4, HERPUD1, HIC1, HMGXB4, HOXD10, HS6ST1, HSD17B14, ID2B, IFNA1, IFNA10, IFNA2, IFNW1, IGLV6-57, KANK3, KAZN, KCND1, KCNE1, KCNE2,
KERA, KIF14, KIF24, KLHL20, KNL1, KRT84, KRTAP5-9, LATS1, LCAT, LCMT2, LFNG, LILRB5, LIM2, LINC01711, LOC100127886, LOC100130354, LOC100287483, LOC729799, LRAT, LRRC23, LY9, MAGEC3, MAGIX, MAGOH2P, MAK,
MAML3, MAP4K1, MAPK4, MATN3, MED25, MED9, MGAT5, MGC4859, MINAR1, MLNR, MOK, MPIG6B, MPL, MRPL34, MTMR3, MTMR7, MTNR1A, MTSS2, MYCT1, MYO7B, NCAPH2, NDUFA2, NDUFB7, NEU2, NEUROG3,
NKX2-5, NKX3-2, NOL12, NPHP1, NPVF, NR4A1, NR5A1, NRDE2, NSUN7, NUP54, OCEL1, OR11A1, OR2B6, OR2F2, OR2J2, OR3A2, OR7A10, OR7E24, OXCT1, P2RX2, PAPOLB, PCDH11X, PCDHB17P, PCDHGA10, PCDHGA11,
PCDHGC3, PDCD6, PDE6A, PDE6B, PDPK1, PDZD7, PIGQ, PIK3CD, PIK3R4, PIP5K1B, PITPNM3, PLA2R1, PMCHL1, PMS2P4, PNISR, PPARD, PPCDC, PREX2, PRKCQ, PSIP1, PSMD9, PTPRB, PURG, PYY, QPCTL,
QTMAN, RAD51, RAD54B, RARS2, RBMY2FP, REL, REPS1, RFC1, RHBDL1, RIMS2, RLBP1, RNFT1, RORB, RTL10, RXFP3, SAA3P, SBNO1, SCARF1, SEC14L1, SEC14L3, SEMA3F, SIGLEC7, SIGLEC8, SIRPA, SLC12A4,
SLC19A1, SLC19A4P, SLC25A42, SLC2A4, SLC66A3, SLC9A3, SMIM14, SMIM2, SNRNP200, SOCS1, SORBS1, SP3P, SPATA6L, SPIN2A, SPO11, SPRED2, STX11, TAS2R7, TBR1, TLL1, TNN, TNS1, TRIM10, TRMT44, TRMT9B,
TRPV5, TSPAN8, TUBGCP3, TUT4, USP27X, VAV1, VSX1, WHRN, ZIC4, ZKSCAN8, ZNF10, ZNF135, ZNF136, ZNF214, ZNF234, ZNF257, ZNF274, ZNF473, ZNF484, ZNF613, ZNF614, ZNF671, ZNF674, ZSCAN12, ZZEF1

Down-regulated or lower (300):
ACRV1, ACSBG2, ACTR8, ADAM20, ADCYAP1R1, ADM2, AFF2, AGFG1, AGTPBP1, AKAP5, ALDOAP2, ALLC, AMELY, ANAPC13, ANKRD26, ANXA2P3, APAF1, APEX1, ARHGAP1, ART1, ASMT, ATG13, ATP6V1D, ATP8B2, ATXN7L1,
ATXN8OS, AVPR2, BARX2, BCAT2, BTRC, CACFD1, CACNA1I, CAMKV, CASR, CAV3, CBX2, CCDC28B, CCSER2, CCZ1, CDKL5, CEACAM3, CEP164, CFAP70, CHRNA2, CIAPIN1, CLDN11, CLEC4E, CNDP2, CNKSR2, COA7,
CRH, CROCC, CRYBB2, CST8, CT55, CTSD, CYLC1, CYP2R1, DCAF4, DCAKD, DENND6B, DGCR11, DHRS12, DHX34, DKFZP434A062, DNAJA4, DNAJC11, DNAJC24, DPH5, DRP2, DUS2, DUS4L, DUSP26, EEF1A1, EEF2KMT,
EIF3F, EIF4G2, ELK1, ENTREP3, ERC2-IT1, ESPN, ESR2, EVI5, EXOG, EXOSC7, FBXL8, FGF17, FGF6, FOXP3, FRS3, FSTL4, FTL, FUT5, GABRR2, GAGE1, GAPDH, GDF5, GJA8, GK2, GLMN,
GLP1R, GLRX3, GNG3, GOLGA6A, GOSR2, GPATCH1, GPR75, GRIN2B, GRM8, GSG1, GSTT4, GUCA1B, HDAC11, HECW1, HEMK1, HLA-DOA, HMOX2, HNF1A, HOXC11, HOXC6, HRH2, HSPA1L, HTR7P1, ICA1, IFNA21,
IGF2-AS, IGHG1, IL17RC, INTS7, KCNB2, KDM4D, KIAA1654, KIF25-AS1, KIR2DL1, KIR2DL2, KLF17P1, KLHL35, KLK15, LAMB4, LENEP, LILRB3, LIMK1, LLGL1, LOC100507284, LOC145678, LOC79999, MAG, MAL, METTL2B, MINDY3,
MKS1, MMP27, MTHFSD, MTMR8, MUC8, MYBPC3, MYCN, MYCNOS, N4BP2L1, NAGLU, NECTIN1, NEURL1, NFRKB, NHLH1, NKX6-1, NOP56, NOS1, NPDC1, NT5DC2, NUP88, OCRL, ODAD2, ODF1, ONECUT2, OPRL1,
OR1F1, OR1F2P, OR2H1, OR7A17, OR7E19P, ORC5, PACC1, PAK4, PAPPA2, PCNP, PDX1, PHOX2A, PIGO, PKNOX1, PKNOX2, PLXNA3, PPP1R2C, PPP2R1B, PRAMEF10, PRAMEF11, PRAMEF12, PRDM4, PRKACG, PRM1, PRORP,
PRPS1L1, PRR34, PSG1, PSG11, PSME3IP1, PSPN, PTPN21, PVT1, RAB40C, RARB, RASSF7, RBBP9, RBFA, RBP3, RECQL5, REEP2, REG1CP, RFX3, RGSL1, RHO, RMND5B, RPL23A, RPL27, RPL32, RPL37,
RPL39, RPL41, RPL7, RPL7A, RPN1, RPS10, RPS18, RPS23, RPS24, RPS3A, RPS6KA6, SAP30, SCN5A, SCN7A, SEC22A, SELL, SEMA4F, SFRP5, SGCD, SH3TC2, SIRT6, SLC14A2, SLC1A7, SLC22A13, SLC25A22,
SLC5A5, SLITRK2, SMCP, SNX6, SOX30, SPAG11A, SPATA31C2, SQSTM1, SRPK1, ST7L, ST8SIA3, STK38, SYNGR4, SYT2, TAFAZZIN, TBC1D2B, TBL1Y, TBL2, TBX1, TBX6, TCL6, TDRD1, TESPA1, TEX13A, THRA,
THTPA, TMEM94, TMPRSS5, TNP1, TNR, TRGV5, TRIM48, TUB, UBE3B, UCP3, VAT1, VDAC1, WASHC3, WDR4, WDR48, WDR55, WNT6, WNT8B, XYLB, ZBED4, ZCWPW1, ZMYM4, ZNF132, ZNF609, ZSWIM1

Gene set: SIK1 knockdown 96h HEPG2
